# Perturb_15498_Mut_ZMYND11_ERP110742

Organism: Homo sapiens
Source: Harmonizome dataset PerturbAtlas Signatures of Differentially Expressed Genes for Gene Perturbations
Set type: gene perturbation
Association: gene-gene perturbation associations by differential expression of gene A following perturbation of gene B
Measurement: gene expression by RNA-seq

Mut perturbation targeting ZMYND11 in prostate cancer cell VCaP cell line (Study accession: ERP110742) (PerturbAtlas)

Increased expression (2):
ZMYND11, KLK3
